Organism: Mus musculus
Source: Enrichr library HDSigDB Mouse 2021
Set type: gene signatures collected for Huntington's disease research
Resource: https://www.hdinhd.org/

Genes (684):
Ccdc183, Pacrgl, Tfcp2l1, Cdh2, Cers5, Coa8, Rbm4, Fcrl5, Ubxn6, Dvl3, Plppr3, Eef2k, Wnk1, Cnksr1, Tnrc6c, Narf, Mtx3, Ldb1, Tbc1d10a, Snx22, Egf, Eif2s2, Armcx4, Irf7, Arfgap2,
Aoc3, Ctdsp1, Serinc2, B4galt1, Sgsm1, Tab2, Itgb1, Mypn, Mycbp2, Ak9, Klhl29, Acvr1c, Scmh1, Pdlim5, Chd1l, Tsc2, St3gal5, Mustn1, Myorg, Sdhd, Mbp, Scn1b, Ikzf4, Rfng, Relt,
Dnajb6, Glb1, Ecpas, Robo1, Slc2a8, Ablim1, Ahcyl2, Me1, Col19a1, Kbtbd12, Sesn3, Slc17a1, Dmgdh, Rps6ka6, Arhgef10l, Snx1, Ino80, Fgfr4, Setd1b, Dab2ip, Rtn1, Bambi, Arg2, Tpm2, Tbc1d32,
Rapgef1, Xtbd1, Castor2, Gcnt2, Ypel4, Cd8a, Camk2a, Fcgbpl1, Gimap3, Dvl1, Slc3a1, Pla2g4b, Stau2, Keap1, Ostn, Ilf3, Csnk1g1, Pdlim2, Ubac2, Dhx37, Htr2b, Cpne6, Lrp2, Hira, Adrm1,
Lrp1b, Rnls, Sppl3, Tut4, Dsc3, Eif4e3, Mafg, Arl6ip4, Mcts1, Tnfrsf19, Synpo, Ldb3, Plekha7, Pole, Nup205, Tbxas1, Stk32c, Pstpip2, Sptlc2, Marf1, Slfn5, Fgd6, Macroh2a1, Rdh13, Map4k4,
Mipol1, Clpb, Parm1, Bhmt2, Ahcyl1, Nfatc3, Fbxo41, Krt33a, Dtnbp1, Rhod, Prkn, Cstf2t, Rtn2, Anln, Fam89b, Pnmt, Rara, Pabpc4, Plxnd1, Wwp2, Xpo4, Sun1, Klhl24, Ssbp4, Cct7,
Eda2r, Saa4, Rttn, Wdr59, Spn, Acox2, Amz1, Tas1r1, Ldhb, Hook2, Slc37a4, Med25, Stimate, Stxbp5, Entpd2, Col24a1, Chuk, Hpgd, Tmc6, Gpr157, Synpo2, Six2, Dnajb13, Hoxb2, Tada2b,
Tmem35a, Cars2, Kat6b, Vps13d, Dnajb12, Cimip2a, Fbxw5, Fsd1l, Fbxw10, Pex5l, Ngef, Tmem233, Kif21a, Ryr3, Calcoco2, Lgr4, Col2a1, Rorc, Krt83, Galnt13, Mlxip, Cdc42bpb, Slc5a11, Slc2a7, Cacna1s,
Mink1, Calcoco1, Dctn1, Pde2a, Mrps7, Znrd2, Btbd16, Krabd3, Pmepa1, Camk2b, Vapa, Tcf25, Cldnd1, Rgs16, Cep85, Ifih1, Tpst2, Fam120c, Neat1, Piezo1, Cttn, Rad23a, Fgg, Kdm6b, Vegfd,
Fst, Tmem150a, Tmem25, Emx2os, Prkd1, Avil, Kcnj12, C4b, R3hdm2, Bola3, Ric1, Proz, Atf4, Tmprss5, Ccdc69, Smyd2, Dapk2, Rasef, Bpifa5, Cd38, Cel, Svil, Hs6st2, Ttn, Ptpn21,
Metap1d, Traf4, Tbc1d9b, Ankrd39, Cbx7, Kif14, Wee2, Ablim2, Atp2b2, Gnptab, Catsper2, Card14, A1bg, Rcbtb1, Adgrf3, Mbnl1, Dnm2, Pfkfb2, Smco4, Mcf2l, Lrrc20, Ndufv3, Rassf9, Adamtsl1, Ankrd23,
Tomm5, Slc29a2, Mlf1, Tmigd3, Tmem266, Slc68a1, Msrb1, Lrrc27, Nadsyn1, Msrb3, Batf3, Rtn4rl2, Bcl7c, Ebf3, Zmym1, Dusp3, Mprip, Scamp4, Smtnl2, Stk40, Unc13b, Usp54, Sbf2, Syngr1, Lrrk2,
Hps1, Tyrp1, Vegfa, Lmod1, Fam114a1, Gsk3b, Mlec, Kiss1, Stat6, Agtpbp1, Ppp6r1, Ube2d3, Fam110b, Nfatc2, Tmem59l, Col25a1, Ccl25, Irx3, Med7, Ganc, Slc52a2, Colq, Ints8, Slc25a12, Ttll7,
Grin2d, Atp9b, Ubqln4, Crtap, Pdlim7, Podnl1, Dcun1d4, Cd164l2, Uap1l1, Aifm2, Ar, Sptlc3, Ptpn2, Jazf1, Dhtkd1, Ptch1, Idh3a, Sparc, Slc8b1, Prrc2b, Lmf1, Dsc2, Ttc3, Papolb, Mrc2,
Vcl, Arpp19, Cped1, Chmp2b, Sh3bp2, Yipf7, Mbnl2, Hdac11, Asph, Ctps2, Slc25a17, Kcnj11, Pomgnt2, Rxra, Phka1, Fastk, Nupr1, Ebf2, Mpo, Ccpg1, Ifnlr1, Fez2, Exoc7, Ankrd52, Ryr1,
Srf, Pde6h, Tmem107, Cnbp, Msantd1, Kansl3, Plppr2, Itga7, Irf2bpl, Atp2a1, Atp1b4, Trappc9, Selenow, Inppl1, Mib2, Cpne8, Mylk2, Tbc1d1, Sag, Pdp1, Snhg15, Plbd2, Rab1a, Carm1, Rps6ka5,
Cimip2b, Iqce, Phf2, Eno3, Crtc2, Timd4, St3gal2, Msi2, Ddx11, Ptprn, Snhg20, Nono, Patj, Mthfs, Zfyve9, Rps6ka2, Mllt1, Gdnf, Thbs1, F11, Tepsin, Rwdd2b, Psmc5, Gse1, Lnpk,
Nusap1, Eps15l1, Wwc2, Nrp2, Cntln, Klf1, Gypc, Spats2l, Man2c1, Impdh2, Jak2, Hdlbp, Sqstm1, Tmem232, Ark2c, Slc26a6, Prkag3, Tmem109, Asxl1, Smdt1, Efr3b, Rapsn, Snx15, Steap3, Tenm2,
Rps15a, Snx9, Fam43a, Mllt10, Nfix, Hsf1, Mboat7, Erbb4, Csn2, Mad1l1, Kif7, Gsap, Tacc2, Hectd4, Rbm33, Ggt7, Gucy1b2, Dnase1l1, Pdia6, Tnni1, Sema4d, Chmp3, Fam107b, Ank3, Bcar1,
Clcn1, Srgap2, Tns1, Chrm2, Cc2d1a, Tm6sf1, Ryr2, Pla2g4c, Slc16a9, Dock5, Phf10, Stab1, Uevld, Magea6, Unc13c, Copz2, Atp6v1b2, Cyp27a1, Efemp2, Alkbh3, Slc38a3, Dagla, Wipf2, Kcnk2, Myl2,
Jup, Arhgef3, Tcf19, Armc8, Nudt19, Itih4, Tmem143, Lrrc41, Npas2, Zscan5b, Parvb, Zp3, Tom1l2, Ago2, Ide, Faah, Cdhr2, Gas2l1, Asb2, Sgf29, Eif2d, L1cam, Nuf2, Dlgap4, Wfdc13,
Gpsm3, Thnsl2, Mrtfb, Ccdc198, Pcyox1l, Rhot1, Pnpla7, Foxn4, Ptprn2, Iqcm, Erbb3, Nin, Zmat4, Plin4, Obscn, Cd101, Deptor, Tm2d3, Kcmf1, Dnm3, Phospho1, Akap7, Fam53c, Grip2, Aqp7,
Skil, Fhod1, Mapt, Hint1, Col16a1, Rbm4b, Mapk12, Adora3, Gpd2, Tmod1, Idh3b, Maf1, Rnf41, Tmem212, C2cd4c, Mxra8, Rin3, Letmd1, Klhl30, Clcn2, Ubr3, Mff, Ndufa10, Krt86, Chgb,
Krt81, Dnah11, Osbpl7, Prex1, Fam110c, Egln2, Vrk2, Cadm1, Dusp13, Npy6r, Nr1h2, Slc6a8, Aldh6a1, Lrrn4cl, Ptprr, Ldlrad4, Glrx, Zc3hc1, Txnl1, Camkk1, Pah, Rims1, Slc12a7, Dync2h1, Prepl,
Smad7, Clcnkb, Cdnf, Acan, Simc1, Dnajc4, Aldoa, P2rx6, Tdo2, Amfr, Dna2, Bcas3, Plau, Ccdc136, Cavin3, Tspan13, Cyb561a3, Slc34a1, Nr3c2, Speg, Papola, Camk2g, Lpcat3, Limch1, Rnf167,
Lmo2, Pgk1, Lmo7, Ern2, Ncor2, Lrrc18, Fam72a, Myom1, Nmrk1, Ptcd2, Sh3bp1, Plcd4, Mir100hg, Dync1li1, Tnk2, Krt17, Tmem11, Scpep1, Tmem184a, Numa1, Nrep, Fhl3, Pilrb2, Gucd1, Efcab7,
Acacb, Asb15, Dmrt2, Cnot7, Fam174b, Stk25, Melk, Ipo7, Slc16a5, Fbxw4, Strc, Prxl2c, Timp1, Oxt, Cpsf4l, Nags, Rpa1, Cd22, Tead1, Igfl3, Phyhd1, Galntl6, Kank1, Mettl22, Bnc2,
Ap2b1, Acvr1, Aif1l, Whamm, Arhgap21, Sptbn1, Afap1l2, Eras, Man2a2

Gene set: Myotonic Dystrophy 2 Markers In Human Biceps Brachii GSE37084
Study: GSE37084
